Organism: Homo sapiens
Source: Enrichr library HDSigDB Human 2021
Set type: gene signatures collected for Huntington's disease research
Resource: https://www.hdinhd.org/

Genes (24):
- APOA1 (apolipoprotein A1)
- APOA4 (apolipoprotein A4)
- DDX3X (DEAD-box helicase 3 X-linked)
- DDX3Y (DEAD-box helicase 3 Y-linked)
- DOK4 (docking protein 4)
- FGA (fibrinogen alpha chain)
- FGB (fibrinogen beta chain)
- FGG (fibrinogen gamma chain)
- GC (GC vitamin D binding protein)
- GMPR (guanosine monophosphate reductase)
- HPX (hemopexin)
- HSPA1A (heat shock protein family A (Hsp70) member 1A)
- HSPA1B (heat shock protein family A (Hsp70) member 1B)
- INPPL1 (inositol polyphosphate phosphatase like 1)
- MTIF2 (mitochondrial translational initiation factor 2)
- NFU1 (NFU1 iron-sulfur cluster scaffold)
- PPM1L (protein phosphatase, Mg2+/Mn2+ dependent 1L)
- PTPRD (protein tyrosine phosphatase receptor type D)
- PZP (PZP alpha-2-macroglobulin like)
- SERPINA1 (serpin family A member 1)
- SERPINA3 (serpin family A member 3)
- STIP1 (stress induced phosphoprotein 1)
- VCL (vinculin)
- ZNFX1 (zinc finger NFX1-type containing 1)

Gene list: Striatum Protein Module pM28 (Skyblue) PMID26900923
Study: PMID:26900923
